# Hsp90 Airway Goblet Metaplasia GSE116927 1

Organism: Homo sapiens
Source: Enrichr library RNAseq Automatic GEO Signatures Human
Set type: genes differentially expressed between conditions of a GEO RNA-seq study

Up-regulated or higher (250):
UTP20 SERINC5 GALNT4 ERBIN CD44 FAP AADAC HECTD2 CA2 POSTN ROR1 RP11-400G3.5 FAM177A1 MEGF11 TMSB10 TMEM178A ANO2 PRKD1 RP11-341B24.3 CD36 SERPINB2 CYP2C9 TTPA SLAMF6P1 AHSG
SAMD12 SLC6A14 RAET1E ITGA10 DIRAS2 RIGI SORL1 AMOT ITGA1 SOCS1 FBXW10B TMC1 TMEM71 STN1 MYOT SLC39A8 TRABD2A CDC42EP5 KLHL3 CHST4 FUT8 CD40 WDFY2 FETUB ARHGAP40
PRKCH LRRC31 LGALS7B HAS3 SPDEF ADRA2C EMC3 SLC5A8 SH3RF2 ANO1 RASGRP1 ALOX15 CISH GGH POU2AF3 CLDN22 CREB3L4 SLC16A1 SERPINB10 CTSC ADAMTS9 SEC14L1 SERPINB4 GEMIN8P4 RP11-29H23.5
ADM5 VAMP5 WWC2 USP28 ARHGAP21 CPQ NABP1 PTPRQ TLR4 CPT1A BDNF GCNT4 NOS2 SLC16A9 PPP4R1L VSIG4 PRICKLE1 CYP2G1P RUFY3 ALDH1L2 SLC9B2 MTERF1 CST1 CACNB4 PLCE1
TACR1 HTR1D UAP1 STARD5 KYAT1 LYPD1 PTS RP11-550A18.1 CCL26 CEP72 POC1B-GALNT4 C9orf40 CLASP1 ITPRID2 GRIK2 TSPAN3 AP4B1 GSN SLC9A3 APPL2 WI2-1896O14.1 ARRB2 BCL2L15 MTND4P20 TAT
GALNT7 STOM CDH26 GCLC GDNF LRRC8D RNF133 CSMD3 ATG16L1 DPYD NLN DOK1 SERPINB7 TSPAN13 STIM2 ELOVL5 CD274 EXPH5 SIDT1 SCCPDH PLCB4 PTCHD4 RASL11B PPP1R3C FAM110C
PKHD1L1 DSE ACOX3 HPGD ODAM GADD45G SNX7 CYP2C18 LINS1 LRRFIP2 EPHA4 HDAC9 SNAPC3 PPFIA4 PRTFDC1 CTC-281F24.3 SLC17A5 CAPN14 CMYA5 CEACAM21 SLC12A2 POC1B RGS2 MCUB SHISA8
PSTPIP1 FOXA3 TPK1 PLS1 TENM2 FOLH1 DLG1 PPM1M KCNE3 SH2D1B PLEKHS1 RP1-66C13.4 ATRNL1 SLC5A3 PITRM1 MTUS1 ZC3HAV1L ATP13A5 STAC MIA3 ARHGAP8 TRPM6 SUSD2 SLC26A4 PARD3B
AP2B1 OTOGL MME SOX2 TRAK1 CYTIP FCGBP RP11-443P15.2 PDE4DIP TNFSF13 GPR143 ANXA3 KLF8 TREML2 PDCD1LG2 HPDL C1QTNF1 PROCR PIR SLK ADRA1A GPR22 FAM3C2P TMPRSS12 IL13RA2
VWF SEMA6A RP11-293A21.2 GPR146 CYP2G2P USP54 AMPD1 DENND4A CHN2 PCSK6 CALHM5 RP11-495P10.9 PLEKHA5 HOMER2 CT83 TRIM16L COLEC10 SLC24A3 SECISBP2L GSDMC NTRK2 SERTAD4 GJB1 RP11-385D13.1 NFE2

Down-regulated or lower (250):
ABCC4, ACKR3, ACTBL2, ADAMTS15, ADRB2, AGPAT5, AKR1C1, ALDH2, ALDH3A1, ALDH3A2, ALS2CL, APP, AQP3, AQP5, ARHGDIB, ARRDC2, ASL, ATP10A, ATXN10, AXIN2, BAALC, BAG1, BCAR3, BMPR1B, BPIFA2,
BUD23, C1orf21, C1QBP, C3, CA8, CARHSP1, CCNO, CD300LF, CD74, CD82, CDK14, CHI3L1, CHKA, CHST15, CILP, CLCA2, CLCA4, CLDN8, CLEC7A, CMTM6, CNPY3, CP, CPD, CTSB, CTSF,
CTSH, CXXC5, CYB561A3, CYB5D2, CYP2B7P, CYP2F1, CYP4B1, CYP4F3, CYP4X1, CYYR1, DDIT4L, DDOST, DEPTOR, DHRS13, DUSP23, EDARADD, EFCAB11, EFEMP1, EFNA1, ELN, EPAS1, ERCC1, ERGIC3, ERLIN2, ERP29,
ETS1, EXOSC5, FABP5, FGFR2, FIBIN, FLRT3, FLT4, FMO2, FST, FUCA1, FXYD2, GCHFR, GCSH, GHR, GLUL, GPD1L, GRAMD2B, GRB7, GSTA1, GSTA2, GSTA4, GUCY1A2, HADH, HEY1, HTRA1,
ID1, IER5L, IFITM10, IGFBP3, IGFBP6, IL34, IMPDH2, INHBB, INSR, ITGB7, ITM2B, IVL, KCNK15, KCNK5, KCNQ3, KLHL23, KRT13, KRT32, KRT89P, LDLRAD1, LGALS8, LHPP, LMO2, LPAR6, LRIG3,
LXN, MACROD1, MAN1A1, MAN1C1, MAP3K5, MARCKS, MCIDAS, MCTP1, MIS18A, MITF, MOGAT2, MPC2, MPP7, MRPS27, MYCL, MYEOV, MYLIP, MYZAP, NCBP2L, NEURL3, NHS, NR1D2, NUDT4, NUDT4B, NUDT4P2,
OCA2, PAFAH1B3, PAM, PAPSS1, PAQR4, PDE1A, PDGFC, PDIA4, PDLIM1, PEBP1, PFKFB3, PFKM, PIK3R3, PLAC8, PLAT, PLK2, PLPP3, PNMA6A, PODXL, PPARGC1A, PPP3CB, PRDX6, PRKAG2, PRKAR1A, PRKAR2B,
PRKCD, PRSS8, PSAP, PSIP1, PTGES, PTGFR, PTTG1IP, RAB37, RERG, RFC2, RHOV, RIN2, RITA1, RNF152, RNF5, RP1-152L7.5, RP11-295K3.1, RSL1D1, RTN4, RYK, S100A4, S100A8, S100A9, SCNN1B, SCNN1G,
SELENOP, SFTPD, SH3BGRL, SH3TC2, SHISA2, SIAE, SLC34A2, SLC43A2, SLC43A3, SMAD3, SMAD9, SPOCK2, SRI, ST6GALNAC1, STEAP4, STXBP6, SUSD4, TBC1D2, TCN2, TENT5C, TGM1, TLCD1, TLR5, TMC5, TMED10,
TMEM37, TMEM50B, TMIE, TMX4, TPCN1, TSPAN12, TST, TWSG1, UNG, USP10, VAV1, VIPR1, VSIR, WDR77, WNT10A, WNT4, WNT5A, WNT5B, XKRX, YPEL2, ZNF394, ZNF552, ZNF561, ZNF608, ZNHIT6

Study: GSE116927
